# Primer sequences primers, PMC5605545 (Table2)

Organism: Homo sapiens
Source: Enrichr library Table Mining of CRISPR Studies
Set type: hits from tables of published CRISPR screens

Genes (21):
LORICRIN LCE1A TGM1 TIPARP AHRR KRT5 CCL26 CA2 IVL DEFB4A CYP1A1 KRT16 HRNR CYP1B1 FLG KRT14 RPLP0 KRT1 PI3 TGM3 CST6

Study: PMC5605545
